Gene set: TYK2 knockdown 96h MCF7
Species: Homo sapiens
Database: Enrichr library L1000 Kinase and GPCR Perturbations
Set type: genes differentially expressed after knockdown, knockout, mutation or overexpression of the named gene
Resource: https://clue.io/

Up-regulated or higher (300):
PPP2R1B, ADGRG3, PIWIL2, ABCA4, SOX30, AGTR2, TRPV5, ADAM30, GJC2, UBE2A, HTR3B, GBX1, DVL2, CTCF, CNNM2, RPL28, DEDD, SYMPK, HCG9, FUT1, CTAGE11P, IDE, IL25, HMGB1, ACTG1,
ZNF451, SNAPC5, TBX4, PIGZ, NEUROG3, HOXB8, PBRM1, PMFBP1, GPR157, ERICH1, LIM2, FGF18, B3GNT4, LINC00574, R3HDM1, PLEKHA8P1, DKKL1, BZW2, NPHS1, SLC68A1, USP29, AANAT, KLHL11, SLC25A30, SARS2,
ULK4, ZXDB, ASAP3, ACSBG1, TBC1D8, MEF2D, ANKMY1, MC3R, R3HCC1L, INPP5E, KCNK7, CTDSPL, INPP4A, KPLCE, SLC2A8, KPNA1, ZNF287, OR1G1, VDAC1, DPP6, ASTN1, PTPRJ, SYN3, IL12RB2, MINAR1,
ASIC3, MLN, MERTK, OPRD1, USP27X, TAS2R13, RARB, KRTAP2-4, WNT2B, SOX5, CRHR2, PCDHGA9, TSBP1, PPFIA3, CHST4, VWA7, SLC2A4, KCNMB3, AGRP, A4GNT, NRP2, NDUFAF5, PQBP1, KDM4A, TSKS,
L3MBTL1, SERPINF2, TACR3, KIFC3, PSMD9, B3GALT5, PAFAH1B3, ANP32CP, PLA2G6, FLJ20712, PREX2, EFCC1, RPGR, KDM8, LOC730227, EPB41L1, CEACAM21, ZFY, AGAP2, CDH15, PDZD7, UNC93A, CYLC1, LINC01587, GSTCD,
HS3ST3B1, KANSL3, CSH1, FOXD2, ATXN8OS, SHCBP1L, NXPE3, ACRV1, RAVER2, SLC24A2, GALT, HSD17B14, AVP, CCT8L2, GPR45, H2BC13, FAM224A, PRPH2, PIK3CG, DRD4, TRPC1, CDKN2D, CHRNA6, FRAT1, SOCS3,
SIK2, RFPL3, RCVRN, IFNW1, LAP3, GH1, SLC19A4P, CDK3, IGF2R, CFAP74, CARD9, FUT7, DEFB126, AIPL1, ADAM5, CDON, GOLGA6A, CSHL1, OR1E1, HDAC6, NRL, FNDC11, TNXB, IGH, RBP3,
SMS, OR2F2, COL4A3, DAO, BEGAIN, RGS6, TIAM2, ZNF154, RNF8, OPRK1, KCNE2, NPHP4, INCENP, AAMP, PRPS1L1, SUGP1, CERNA1, HSPA1L, GIPR, AKAP3, SLC66A3, PROZ, CRYBB3, ZNF550, PLA2R1,
TRPM8, ARHGEF10, MPIG6B, CXCR3, FOXD3, RASGRP2, CCNJ, NPVF, USP2, RAPGEF1, SCNN1D, GLE1, SNTB1, FAM182B, GALR1, HCFC1, BRAP, LATS1, GCNT4, KLHL35, TBX19, PKDREJ, FNDC8, TRPM6, DMXL2,
CSF2RB, MIP, HCN4, ETV2, CNR1, LINC02249, OR7A17, TMEM8B, SCUBE3, FES, KRT83, GRK4, CDADC1, CRYAA, HR44, PHLPP2, CRYGB, RECK, UBOX5, KRT85, ANO2, OTOF, MFNG, PLSCR2, OSGIN2,
CSH2, DEPDC5, CHRNE, IKZF1, SCAND2P, MAPK4, LOC100130354, IGHV5-78, GNAZ, EPB41L5, ABCB8, TUBA1B, HBB, GPX5, RS1, SCAMP5, CRISP1, NCR2, TAS2R16, BRME1, MROH7, GUCY2F, DLGAP2, MLLT10, SCN10A,
ACTL7A, SMG6, BCL2L10, IRF4, TCP11, DRICH1, CASP10, GPR132, N4BP2L2-IT2, NYX, SLC34A1, PEX19, EDDM3B, OR10H2, MAML3, ABCB9, MFAP3L, HP1BP3, ZNF280B, RBMXL2, TRPM3, CACNA1G, GH2, TAP2, PHF20

Down-regulated or lower (300):
MASP1, COL5A3, IL17A, GLP1R, TAS2R10, UGP2, PCDH11X, LOC100131298, CYP3A43, DUX4L8, FBXO40, GRIN2D, RPL3L, POU6F2, GSN-AS1, MAP6D1, CSN1S1, TBX1, PPY, SGCD, ACOT11, PPEF2, IFNA16, RPS3A, RPL3,
MYCNOS, MYO15A, MRPS18C, MYF6, SPIN2A, CEMP1, AVPR2, GPATCH4, NECAB2, PPP1R3A, DENND6B, FCGR1A, CDKL5, PLEKHG3, FOXE3, EIF3E, RERE, RPL35A, C5AR2, MAG, ZNF408, S100G, IAPP, LPAL2, TBC1D29P,
AOC4P, B4GALT7, MAPKAPK5-AS1, ADGRF1, POLR3D, KCNV1, ASB1, DHX32, HTRA2, FGF8, ARR3, SPRYD7, MSH3, LOC100130741, ABCC9, PAPPA2, TAS2R4, KLHL1, CACNB1, PCDHB6, PHLDB1, TMA7, TNFRSF11A, ANKRD40CL, GABRA3,
MTMR8, ZDHHC6, OR2B2, SLC17A4, IFNA2, MKRN7P, THRA, KLF12, POU3F4, TAPT1, ARHGAP28, KRT9, RBM19, ANKRD36BP2, BMP8A, ZCCHC4, NOP14-AS1, ADAMTS20, RGR, SCNN1G, CRYBB1, RBMS2, KIR2DL1, SPACA1, USP49,
FETUB, KRT84, SGCA, GTF2A1, PCDHGB6, CFAP68, LOC100287590, TAF1, DDX28, CMKLR1, RPL11, EFR3B, GPR85, MTOR, KCNA4, GTPBP10, RPS6KA6, GUCY2C, AKIRIN2-AS1, ZNF407, OR2W1, HTR6, GAD2, HCRTR1, GEMIN8,
MAST2, CCDC144A, PRDM9, LOC57399, TUBA1C, YTHDC1, UBE3B, TPT1P8, GPLD1, CACNA1S, ENTPD2, OMG, ZNF197, PHC3, ETV3, RAB28, NPY6RP, NUP88, KCNAB3, AMBN, NEUROD4, ANKS1B, DNAJC28, CCNI, CDKL1,
IFNA5, ALDH1L1, NR2E3, PPIAL4A, TAS2R7, EVI5, HTR5A, OR2B6, TRBV10-2, SPATA6L, TBCCD1, ARMCX4, PFKFB4, SLC52A1, TRHR, CYP2R1, IFT46, TUBGCP4, TAAR3P, ADTRP, OR7C1, GNRHR, WNT8B, PPIA, OTUD7B,
MIR622, LOC100130331, SSTR5, FSHR, ACKR5, CYP2U1, IL3, GPR50, RPL23AP53, MMP20, CLPS, NECTIN1, THAP3, SEMA3D, CDH8, LOC400084, ADGRV1, BMP8B, ZIC4, NAG18, CTNNA3, CRACDL, CCL24, HLA-DOA, ELOA2,
TTC22, ST8SIA2, CCDC186, GRM5, AMELY, ITGB1, GRIN2B, MADCAM1, CYSLTR1, MEP1B, RBMY2FP, PYHIN1, LOC100127886, HES2, CD248, DLX6, IMPG2, LOC1720, PIN1P1, GAS8-AS1, TAS2R9, PRKCG, PDX1, PRKAB2, ADAMTS2,
PPFIA2, DDR1-DT, APOBEC1, CNTN5, GRK2, GPR37L1, PTTG2, AQP6, LGI2, RTEL1, ROR1, KCNJ13, SPATA31F2P, OCLM, IL2, TRPC7, SEPTIN11, CHRNB3, PCSK7, H4C13, PARL, TBX6, RAB3IL1, CRYBB2, DCAF13,
RPS6, RPL7, ZBTB7A, RPL34, DIS3, ELAC1, H2BC3, RBM26, BTBD7, MYOD1, CPA1, PLAAT2, GLRA3, TSPAN2, NRAP, ZFP64, TNFRSF4, GDNF, SSX7, PLAA, CNGB3, LHCGR, FHL5, TBL1Y, VPS26C,
OPRM1, NOX3, ITFG2, C14ORF56, ZNF355P, CNTN2, SLC9A1, RPS2P45, CYP3A4, FAM13C, HUNK, LOC644450, PWAR5, GJA8, SLC25A21, ZNF157, SMIM2, PCDHA2, MS4A2, PHAF1, PRSS1, F2RL3, CCDC85C, EFNB1, POU4F3
